# CEBPG KO MOUSE GSE47777 CREEDSID GENE 3104

Organism: Mus musculus
Source: Enrichr library TF Perturbations Followed by Expression
Set type: genes differentially expressed after knockdown, knockout, mutation or overexpression of the named gene
Resource: http://www.ncbi.nlm.nih.gov/geo/

Up-regulated or higher (330):
Abcc4, Abtb3, Ackr3, Acvrl1, Adam8, Adgre1, ADH1A, Adipoq, Adm, Adora2b, Adss1, Aif1, Akap1, Alas1, Aldh1a1, Alox5ap, Ampd3, Angptl4, Angptl7, Ankrd28, Ankrd37, Ano1, Anxa8, Apoe, Aqp1,
Areg, Arhgdib, Arrdc3, Atf3, Atp23, Atp6v0e2, Bdnf, Bex1, Blvrb, Bnip3, C1qb, C1qc, C3, C3ar1, Cadm1, Camk1d, Cavin2, Cbr3, Ccdc122, Ccl2, Ccl3, Ccl5, Ccl7, Ccnd1, Cd14,
Cd274, Cd300lb, Cd34, Cd48, Cd52, Cd55, Cd68, Cd80, Cdk5rap1, Cdkn1a, Celf4, Cfd, Cgref1, Chst7, Cirbp, Cited2, Clec4d, Clec7a, Clu, Cmklr2, Cobll1, Coch, Col2a1, Comp, Cpeb1,
Cpxm1, Crct1, Creg1, Crip2, Csf1, Ctsh, Ctss, Cxcl1, Cxcl2, Cxcl3, Cxcl5, Cyb5a, Cybb, Ahrr, Dcaf4, Dcxr, Ddit4l, Def6, Dennd2c, Dlk2, Dlx2, Dmxl2, Dnajc12, Dtwd1, Dusp4,
Dynap, Dyrk3, Egln3, Elovl4, Emilin2, Epha2, Ereg, Errfi1, Esd, Esm1, Fabp4, Fam229b, Fbxo33, Fcer1g, Fcgr4, Fgf7, Fgfbp3, Fmn2, Fosl1, Foxg1, Fpr1, Frzb, Fth1, Gap43, Gbe1,
Gch1, Gchfr, Gclm, Rgs16, Glrx, Glul, Gpnmb, Gpr149, Gprc5a, Gprc5b, Grk5, Gss, Gsta1, Gsta4, Gstk1, Gsto2, Havcr2, Hebp1, Higd1c, Hilpda, Hmox1, Hp, Hs3st1, Hsd3b7, Hspa1a,
Hspa1b, Ica1l, Icam1, Id1, Id4, Ier3, Ifi30, Ifit2, Igsf6, Ikbkg, Il11, Il1a, Il1rl1, Il5, Inha, Inka2, Itga6, Itgb2, Kcne4, Kcnn4, Klf10, Klf2, Klf4, Klhl42, Krt10,
Krt20, Ldhb, Lgals3, Lilrb4a, Lpl, Lpxn, Lrg1, Lrp11, Lrrc8d, Lum, Ly86, M1ap, Mab21l3, Mapk13, Mapkapk3, Marco, Mdm2, Mgst1, Milr1, Mmp10, Mmp12, Mmp13, Mmp3, Mocos, Mpeg1,
Mrc1, Msr1, MT2A, Mtmr10, Nabp1, Nceh1, Ndrg1, Neat1, Nek3, Nfkbia, Ngf, Nipal1, Npnt, Nptx1, Nqo1, Nrn1, Nrros, Nudt12, Ogfrl1, Orai2, Parvb, Pcdh20, Pcdh7, Pdk4, Pdpn,
Penk, Perp, Pf4, Pfkfb3, Pgap4, Pir, Plcxd2, Pld4, Plek, Plp1, Plpp3, Plscr2, Polr2k, Pparg, Ppbp, Prg4, Prkar2b, Procr, Ptges, Ptgr1, Ptgs2, Ptpn22, Ptpre, Rab20, Rab30,
Rab32, Ramp3, Rap1gap2, Rasgrp3, Rassf6, Retreg1, Retsat, Rev1, Rgs17, Cck, Ripor2, Rnd1, Rprm, Rps6ka6, Rsbn1, SAA3P, Sbsn, Cd36, Sdcbp2, Selenbp1, Selenop, Sema3c, Sema7a, Serpinb2, Serpine2,
Sertad1, Slc11a1, Slc22a23, Slc2a1, Slc37a2, Slc40a1, Slc48a1, Slc6a15, Slco4a1, Smyd4, Sncg, Sord, Sox2, Srgn, Srxn1, St3gal6, Stab1, Star, Stmn2, Styk1, Suox, Syt13, Syt17, Tafa5, Taldo1,
Tatdn2, Tbc1d2, Tbx4, Tdrp, Polk, Tfpi2, Tgfbr3, Thbd, Thsd7a, Tinagl1, Tiparp, Tmem106a, Tmem14a, Tmem37, Tnfrsf10b, Tnfrsf21, Tnfsf9, Tor4a, Tslp, Ttc12, Tyrobp, Ugdh, Ugt1a10, Upp1, Usp18,
Wdr89, Wfdc2, Zfand2a, Zic1, ZNRD1ASP

Down-regulated or lower (197):
Abi3bp Acot2 Adamts4 Adamts6 Adamtsl3 Agap1 Aldh18a1 Aldh1a2 Aldh1a3 Aldh1l2 Ankrd52 Apobr Arid5a Asns Aspn Atf5 Atp8b1 Avpr1a Bach2 C1qtnf3 Camk2n1 Card10 Casp12 Ccdc80 Ccn4
Ccn5 Cd207 Cd248 Cdc42ep1 Cdkn2b Cdr2 Chac1 Col11a1 Col1a1 Col1a2 Col27a1 Col3a1 Col5a1 Col6a1 Col6a2 Col6a3 Col8a2 Copz2 Coro2b Cpa6 Cplx2 Cpne8 Creb3l1 Crispld2 Csrp2
Cth Cthrc1 Cyb5r1 Cyp51 Dach2 Dact1 Ddx3y Dhcr24 Dkk3 Dmrta2 Dnm3os Egr1 Egr2 Eln Epha3 Eprs1 Fads2 Fam114a1 Fap Fbln5 Fbn1 Fbn2 Fbxo32 Fgf21 Fibin
Fmod Fn1 Furin Gfra1 Gjb2 Gjb3 Glce Gmppb Gpc4 Gpt2 Gucy1b1 H19 Hey1 Hey2 Heyl Hmgcs1 Hs6st1 Htra1 Ice1 Idi1 Igfbp6 Insig1 Isoc1 Kctd15 Kdelr3
Kif26b Klhl29 Lce1f Ldb2 Ldlr Lonp1 Loxl1 Lrrc17 Lsp1 Lss Maged1 Mdfic Medag Mei4 Meox1 Mex3b Mfap4 Mthfd2 Mvd Myh9 Myo7a Nap1l5 Nfil3 Niban1 Npas4
Npr3 Nrep Nupr1 Ogn Olfml3 Pappa Pcdh11x Pck2 Pcsk9 Pde5a Pde8b Pdgfc Pdgfrb Pdgfrl Pgm5 Phf10 Pkp1 Plpp5 Ccn3 Postn Prkd1 Psat1 Psph Pth1r Ptn
Lars1 Pycr1 Rbp1 Rcn3 Rflnb Rgcc Rgl1 Rgs4 Rnf150 Rpl22l1 Rtl3 Sars1 Sec16b Sec23a Sec24d Septin5 Shmt2 Shox2 Slc6a9 Slc7a11 Slc7a3 Slc7a5 Slit3 Snord123 Acat2
Sorcs2 Sox11 Sprr1a Spry1 Sqle Stard4 Tanc1 Tenm3 Tent5a Tgfb2 Tgfb3 Tgfbi Thbs3 Tmem119 Tnc Tnfrsf11b Tnmd Tppp3 Trib3 Tubb3 Vldlr Zbtb18

Study: GSE47777
